Gene list: CPC001 PC3 24H-l-732,138-10.0
Species: Homo sapiens
Database: Enrichr library LINCS L1000 Chem Pert
Set type: genes differentially expressed after treatment with a drug or compound
Resource: https://clue.io/

Up-regulated or higher (6):
- KLHL9 (kelch like family member 9)
- EDEM2 (ER degradation enhancing alpha-mannosidase like protein 2)
- ASMT (acetylserotonin O-methyltransferase)
- ATP5MG (ATP synthase membrane subunit g)
- ABCC6 (ATP binding cassette subfamily C member 6)
- MTCL1 (microtubule crosslinking factor 1)

Down-regulated or lower (5):
C6orf62, ARL4C, ATXN1, CTNNA1, ATP7A
